Organism: Mus musculus
Source: Enrichr library RNAseq Automatic GEO Signatures Mouse
Set type: genes differentially expressed between conditions of a GEO RNA-seq study

Up-regulated or higher (250):
Abhd6, Acy3, Adh1, Agfg2, Akr1e1, Alad, Ang, Apof, Apol7a, Arf1, Arhgap24, Arln, Aspdh, Atp5pd, Bag2, BC023105, BC029214, BC031181, Blvra, Bpgm, Bub3, Cab39l, Calm1, Calr, Card11,
Cars2, Casp3, Casp7, Ccdc28b, Ccl2, Cd59a, Cd81, Cdk5, Cetn2, Cfap36, Cndp2, Cpped1, Cpsf3, Creld2, Ctnnb1, Cxcl10, D930048N14Rik, Dars2, Dexi, Dhrs1, Dio1, Dnaja1, Dpy30, Dut, Dynlrb1,
Edem1, Eif1b, Eif2ak2, Eloc, Eral1, Etnk2, F11, Fahd2a, Fbxl21, Fbxo33, Fkbp4, Fmo1, Folr2, Frk, Fzd8, Gale, Gbp4, Gbp7, Gcsh, Gdi1, Ggcx, Gimap9, Gla, Glrx, Gm10123,
GM42688, Gm4841, Gm6548, Gpat2, Gpn1, Gsap, Gstk1, Haghl, Haus7, Hba-a1, Hba-a2, Ppox, Hdhd3, Hdhd5, Hgd, Higd1a, Hip1r, Hmgn5, Hnrnph2, Hpgd, Hsd11b1, Hsp90aa1, Hsp90b1, Idnk, Ifi211,
Ifi47, Ifih1, Ift27, Igf1, Ighd, Igtp, Iigp1, Ik, Ikbke, Il11ra1, Il18, Impa1, Irgm1, Isg15, Iyd, Jpt2, Kctd7, Kdg4, Keap1, Klhl22, Kmt5c, Kpna2, Laptm4a, Lgr5, Lrpap1,
Lrtm1, Lsm6, LTO1, Ly6c2, Ly96, Maged1, Maob, Mbl2, Mboat7, Mcee, Mgl2, Mmp19, Mrpl14, Mrpl18, Mrpl49, Mrps27, Ms4a4b, Mtfp1, Mthfsl, Nmi, Drg1, Ndufa1, Ndufaf3, Ndufaf7, Nedd8,
Nfyb, Nipsnap1, Nkiras1, Nup62, Otc, Palld, Papss1, Parp1, Parp12, Pax5, Pde4b, Pdia3, Pdia4, Pdia6, Pecr, Pid1, Pip4k2b, Pipox, Pkp2, Pls3, Pmpca, Pnpt1, Ppia, Ppil1, Primpol,
Proc, Psma1, Psmb10, Psmb2, Psmb8, Psme1, Psme2, Ramac, Rap2c, Rassf7, Rgn, Rnaset2a, Rnf135, Rnf43, Rpa1, Rpa3, Rpn1, Rpp25l, Rps23rg1, Rraga, Rtn4ip1, Rtp4, S1pr1, Samd9l, Scly,
Sdf2l1, Sdhaf4, Selenok, Serpind1, Sgsm1, Shisa5, Shmt1, Slc25a23, Slc35a1, Slc35b4, Slc39a4, Smu1, Snap23, Spag7, Spcs3, Sqor, St13, Stat1, Stat2, Stat4, Stip1, Syap1, Tbccd1, Tcirg1, Tgtp1,
Thyn1, Timd2, Tk1, Tle2, Tma7, Tmem141, Tmx2, Tomm6, Trappc1, Tsen34, Tuba1c, Uba7, Ubl5, Uck1, Uxs1, Vcf2, Wfdc2, Xpnpep1, Xpo1, Ywhab, Ywhaq, Zbtb5, Zfp968-ps, Zmat2, Zwint

Down-regulated or lower (250):
Gm7008, Usp22, Zfp609, Fam187b, Dennd4a, Dhrs9, Ccdc6, Aatf, Gar1, Gtpbp2, Pacs2, Thap11, Ubr2, Slc25a39, Dyrk1a, B4galt3, Slc20a2, Pard3b, Mipol1, Inafm1, Pcbp4, Ube4b, Polrmt, Slc3a2, Rnf225,
4833420G17Rik, Gramd1c, Kif21a, Slc25a33, Taok3, Cyb5r1, Tbc1d20, Lamtor3, Taf15, Limd1, Marveld3, Ifrd1, Pes1, Arl14ep, Nhlrc3, Stard5, Wdr4, Zfp646, Samd4b, 2010003K11Rik, Cdk13, Tbpl1, Eif4b, Rundc3a, Ctdsp2,
Spg21, Pabpc4, Rxylt1, Ppp3ca, Bmp2k, Rabggtb, Wac, Asns, Rcc2, Nupr1, Yipf4, Chchd2l2, Pnpla2, Dync1li1, Arsg, Slc27a2, Jmy, Aebp2, Dusp8, Col11a2, Pabpc1, Qsox2, Gm28035, Slc7a1, Cebpg,
Psat1, Xrcc1, Aldh18a1, Marchf5, Rnf4, Zkscan17, Gars1, Npc1, Prxl2c, Ccdc181, Abcb4, Ddx21, Mknk1, Rhbdd1, Soat2, Cep120, Pigv, Sun2, Slc38a7, Cnppd1, Tma16, Ranbp10, Cgref1, Ptbp3, Aldh1l2,
Elf2, Cln8, Tshz2, Fgf21, Sesn2, Carm1, Smim13, Ryk, Jak1, Btbd19, Fbxw4, Ptcd1, Washc5, Lrrc8d, Slc19a1, Zfp358, Adora1, Bmi1, Ank, B3galt1, Nudt4, Nfe2l1, Ap3b1, Spns1, Gm7694,
Rft1, Pycr1, Maml1, Rxrb, Tbc1d30, Smoc1, Klf10, Nfkbil1, Ccdc86, Tpt1-ps3, Ap4m1, Fut1, Lamb3, Gm12918, Ipo5, Reps1, Plekha5, Sec24b, Ankrd11, Isg20l2, Klf11, Gpat3, Hspa9, Polr1c, BC048403,
Cep63, Trib3, Rundc3b, Tob2, Brpf3, Sclt1, Ddx52, Cpt1a, Yeats4, R3hdm2, Dync2h1, Gpatch4, Xpa, Noc2l, Rpl10a-ps1, Utp14a, Pck2, Mrps17, Eif3a, Lrrc8a, Agpat3, Mob1a, Ankrd49, Dlg1, N4bp2l1,
Crebbp, Insr, Extl1, Pcbp2, Ern1, Ddx59, Flcn, Plekha1, Mthfd2, Nos1ap, RP23-328F3.4, Tbc1d16, Senp6, Pla2g12a, Rora, Ing5, Nob1, Rplp0, RP23-64O4.3, AA415398, Josd1, Stk24, Kcnd1, Tmem185b, Ctsl,
Mmp28, Eif3c, Arhgef2, Gdf9, Rnf44, Agap1, Plec, Litaf, Gabpa, Sars1, Abca8b, Trmt1, Zfp68, Psma8, Tbc1d5, Pcdh1, Zfas1, Usp30, Csnk2a2, Xylb, Zfand3, Elac1, Sp1, Hykk, Nectin2,
Mark4, Eef2, Ppp1cb, Phgdh, Mpp7, Atp1a1, Gm6170, Trp53inp1, Plk3, Atf5, Tha1, Ccni, Alpl, Ppfibp1, Ipo4, Kmt5b, Mta1, Xpot, Leap2, Rps12, Gadd45a, Timm10, Smg6, Treh, Polr1g

Gene list: Integrated Asparaginase Corresponds Differ GSE122243 1
Study: GSE122243
